Gene list: LJP008 HT29 24H-I-BET-1.11
Species: Homo sapiens
Database: Enrichr library LINCS L1000 Chem Pert
Set type: genes differentially expressed after treatment with a drug or compound
Resource: https://clue.io/

Up-regulated or higher (50):
- RPS4Y1 (ribosomal protein S4 Y-linked 1)
- SQSTM1 (sequestosome 1)
- ISG15 (ISG15 ubiquitin like modifier)
- CHI3L1 (chitinase 3 like 1)
- CRELD2 (CRELD disulfide isomerase 2)
- CCNG2 (cyclin G2)
- VIM (vimentin)
- DNAJB2 (DnaJ heat shock protein family (Hsp40) member B2)
- ATP6V1B2 (ATPase H+ transporting V1 subunit B2)
- IFI6 (interferon alpha inducible protein 6)
- PTHLH (parathyroid hormone like hormone)
- GPNMB (glycoprotein nmb)
- DEFB1 (defensin beta 1)
- TRIM22 (tripartite motif containing 22)
- CD36 (CD36 molecule (CD36 blood group))
- PNKP (polynucleotide kinase 3'-phosphatase)
- SCPEP1 (serine carboxypeptidase 1)
- PLAU (plasminogen activator, urokinase)
- FIS1 (fission, mitochondrial 1)
- FADS1 (fatty acid desaturase 1)
- SLC5A3 (solute carrier family 5 member 3)
- TUBA1A (tubulin alpha 1a)
- RECK (reversion inducing cysteine rich protein with kazal motifs)
- ACKR3 (atypical chemokine receptor 3)
- H1-2 (H1.2 linker histone, cluster member)
- EPHA3 (EPH receptor A3)
- EIF1AY (eukaryotic translation initiation factor 1A Y-linked)
- PDIA4 (protein disulfide isomerase family A member 4)
- DDX17 (DEAD-box helicase 17)
- RETREG1 (reticulophagy regulator 1)
- CTBP2 (C-terminal binding protein 2)
- BNIP3L (BCL2 interacting protein 3 like)
- CCDC92 (coiled-coil domain containing 92)
- GSTT1 (glutathione S-transferase theta 1)
- DDX3Y (DEAD-box helicase 3 Y-linked)
- STXBP1 (syntaxin binding protein 1)
- KDM5D (lysine demethylase 5D)
- TCF4 (transcription factor 4)
- PALLD (palladin, cytoskeletal associated protein)
- SRPX (sushi repeat containing protein X-linked)
- IGKC (immunoglobulin kappa constant)
- LDOC1 (LDOC1 regulator of NFKB signaling)
- CIRBP (cold inducible RNA binding protein)
- CAPG (capping actin protein, gelsolin like)
- ATP6V1D (ATPase H+ transporting V1 subunit D)
- GSTM3 (glutathione S-transferase mu 3)
- PIK3CD (phosphatidylinositol-4,5-bisphosphate 3-kinase catalytic subunit delta)
- DLX5 (distal-less homeobox 5)
- UCP2 (uncoupling protein 2)
- SSPN (sarcospan)

Down-regulated or lower (55):
- AFP (alpha fetoprotein)
- AHSG (alpha 2-HS glycoprotein)
- APOA2 (apolipoprotein A2)
- APOB (apolipoprotein B)
- APOH (apolipoprotein H)
- AQP3 (aquaporin 3 (Gill blood group))
- ARHGEF3 (Rho guanine nucleotide exchange factor 3)
- ARPP19 (cAMP regulated phosphoprotein 19)
- AZGP1 (alpha-2-glycoprotein 1, zinc-binding)
- BCAT1 (branched chain amino acid transaminase 1)
- C3 (complement C3)
- CALB1 (calbindin 1)
- CAV1 (caveolin 1)
- CCL20 (C-C motif chemokine ligand 20)
- CCND2 (cyclin D2)
- CEACAM5 (CEA cell adhesion molecule 5)
- CEMIP (cell migration inducing hyaluronidase 1)
- CXCL9 (C-X-C motif chemokine ligand 9)
- DEPTOR (DEP domain containing MTOR interacting protein)
- EMP1 (epithelial membrane protein 1)
- ETS2 (ETS proto-oncogene 2, transcription factor)
- FERMT1 (FERM domain containing kindlin 1)
- FGFBP1 (fibroblast growth factor binding protein 1)
- FOSL1 (FOS like 1, AP-1 transcription factor subunit)
- GAL (galanin and GMAP prepropeptide)
- GPC3 (glypican 3)
- HOXB7 (homeobox B7)
- HPGD (15-hydroxyprostaglandin dehydrogenase)
- IDO1 (indoleamine 2,3-dioxygenase 1)
- KIF20A (kinesin family member 20A)
- KRT18 (keratin 18)
- LMNB1 (lamin B1)
- LPAR1 (lysophosphatidic acid receptor 1)
- LPAR6 (lysophosphatidic acid receptor 6)
- MALL (mal, T cell differentiation protein like)
- MYC (MYC proto-oncogene, bHLH transcription factor)
- NR2F2 (nuclear receptor subfamily 2 group F member 2)
- P2RX5 (purinergic receptor P2X 5)
- PIEZO2 (piezo type mechanosensitive ion channel component 2)
- PLAC8 (placenta associated 8)
- POLE2 (DNA polymerase epsilon 2, accessory subunit)
- PXMP2 (peroxisomal membrane protein 2)
- PYCR1 (pyrroline-5-carboxylate reductase 1)
- RAD23B (RAD23 nucleotide excision repair protein B)
- RGS1 (regulator of G protein signaling 1)
- RPP38 (ribonuclease P/MRP subunit p38)
- S100P (S100 calcium binding protein P)
- SF3A2 (splicing factor 3a subunit 2)
- SLC27A2 (solute carrier family 27 member 2)
- SPINK1 (serine peptidase inhibitor Kazal type 1)
- SYNCRIP (synaptotagmin binding cytoplasmic RNA interacting protein)
- TRIM14 (tripartite motif containing 14)
- TSPAN8 (tetraspanin 8)
- WT1 (WT1 transcription factor)
- XIST (X inactive specific transcript)
